# tanespimycin-6986

Organism: Homo sapiens
Source: Harmonizome dataset CMAP Signatures of Differentially Expressed Genes for Small Molecules
Set type: small molecule perturbation
Association: gene-small molecule associations by differential expression of gene following small molecule perturbation
Measurement: gene expression by microarray

Increased expression (100):
ABHD4, ADCY7, ADM, ARSB, BAG2, BMP4, BTG2, BTRC, CACFD1, CCNG2, CCP110, CHORDC1, COL1A1, COL5A1, COPA, CRY2, CSRP2, CXCR4, DDIT4, DGKE, DHRS2, DIP2C, DNAJA1, DNAJB1, DNAJB4,
EDRF1, EED, ERN2, FAM182B, FASTKD2, FCMR, FGFR2, FXR2, FZR1, GAMT, GLRX, GLYR1, GPR87, HFE, HLCS, HMOX1, HSP90B1, HSPA1A, HSPA4L, HSPA6, HSPH1, HYOU1, IDI2-AS1, IFT38, IGFBP3,
IL11, KIR2DL5A, MAPK14, MBNL2, MED6, MKNK2, MLLT11, MORC4, N4BP2L2, NAP1L2, OSBPL1A, OSGIN1, P4HA2, PARVB, PIM1, PIN4, POPDC3, PPID, PPP3R1, PPP4R3B, PRLR, PRPF18, PRSS16, RABGGTB, RBM5,
RFPL2, RGS2, RRBP1, SEL1L, SERPINH1, SGCG, SH3BGR, SLC1A4, SLC35F5, SLC5A3, SLC7A11, SLC7A8, SNAI2, SP110, TAF6L, TENT5C, TES, TRIM2, TTC28, ULBP2, UTRN, VPS39, ZNF165, ZNF227, ZNF516

Decreased expression (99):
ABCC4 ACD ACKR3 ACTR3B AMPD2 ANKRD36B ANKZF1 AOPEP ASB13 BCL2L2 BIK C21orf91 CARD8 CCDC15 CHAC1 CIAO3 CNP COA7 CSTF3 CTDSP1 CYP20A1 DDX31 DNAAF2 DUSP14 EFHD2
EGR3 FAAP100 FAM86B1 FDXR FJX1 FOSL1 FOXD1 H2AC14 HECTD3 ID1 IER2 INPP5E IP6K1 IPO13 IRX5 JMJD4 KLF10 KLF5 KLHL21 L2HGDH LAMA5 LINC00339 LZTR1 MACROH2A2 METTL8
MYC NDRG4 NEO1 NFKBIA NPY5R NRIP1 NXT1 OR7E156P P2RY2 PARD6A POLR1G PPRC1 PRKCD PRMT7 PUS1 RAI14 RASSF1 RFTN1 RGS16 RGS19 RIPK4 RPP25 RPUSD2 RRS1 SCO2
SLC16A6 SLC29A2 SMAD7 SPATA2L STXBP2 SUV39H2 SYTL2 TAP1 TEX264 TFRC TIPARP TIPIN TNFRSF12A TOE1 TRIP10 TWNK UBE2G2 UBL4A VSIG10 ZBTB10 ZBTB25 ZFYVE26 ZNF668 ZXDC
